EIF5
Homo sapiens, CM4AI KOLF21J CRISPRi Gene Perturbation Atlas, Harmonizome

Up-regulated genes (240):
ARID5A, OR51B2, MEP1A, CBLN3, OSR2, TXNDC8, BIN2, SLX1B, DACT2, OR2A1, IL12RB1, NUDT2, CIMAP1D, AQP7, ANP32A, EEIG2, RRP7A, SLC30A4, ZNF280A, RAET1G, TMEM176A, NOS2, SPAG8, PTK6, FAIM2,
SAMD7, RAB40A, NMNAT1, CD164L2, CCNA1, CCDC70, OR14A16, PLEKHN1, DAO, ANXA10, ABRACL, POC5, NBPF8, OPN5, MYL4, GATA1, SFTA2, EML2, CPTP, RORC, GP5, PRDM16, MAGEA6, STK24, HORMAD2,
LOC124902694, CLCA2, LGALS3BP, FYB1, LOC107986837, APOBEC3A, DMRT1, OR56A3, WBP4, HUS1B, EPB41L5, TNFRSF19, DNAH8, CCDC198, RIGI, RPS4X, GBX2, HMG20A, LOC124902436, FEV, FAAP100, ZACN, NDRG1, CHRNA10, PCDHA10,
MAB21L2, HMGB4, EHF, ANKK1, DAB1, FABP9, SMCHD1, KRT15, TMPRSS7, LPO, LAMTOR5, EVI2A, ARHGAP36, OR51I2, LAX1, HPR, PCDHGB2, AMT, ANO3, LCN15, USP26, ADAP1, ST6GALNAC1, PCDHGA8, AKR1D1,
RPA4, KLRF2, GGACT, SYCP2, OR52E4, VCAM1, ARHGAP20, OLFM4, SLC5A7, ABHD15, CPLANE2, PCDHB11, NUTM2B, SVEP1, FNBP4, NAMPT, EIF4EBP1, ANKRD28, CXCL16, MS4A4E, CNST, TSPAN1, SPEF1, CABCOCO1, FPR2,
EOMES, TOMM20L, SPMIP1, PTCHD4, VXN, GAPDHS, TLR8, GDF9, ANKRD54, MS4A18, MLLT3, FBXO39, ALDH3B1, SUCO, KRT83, ERAP2, CIMAP2, EXTL1, IER3IP1, MACIR, PEMT, CEP78, EBF2, MARCKSL1, HAPLN2,
KCNC2, IGFBP1, CAPN9, TMEM11, NPIPB8, OPTC, IRAK4, TEX29, ACTL10, MIS18A, OR14K1, SFXN3, SOX18, SLC35D3, NUP188, CT55, CLEC19A, LITAFD, LOC124906892, ANKRD55, BTBD16, BOLA2, NDST2, IRF5, RNF17,
TNFRSF1A, ASTL, PCDH12, MKRN3, FBXW2, TESC, TGFBRAP1, AMBP, ECM1, CHRAC1, CD68, UBL4A, IMPG2, INTS2, PLA2G4D, MYL5, OR52N1, SLC11A1, LRRC52, ABI1, KLRF1, MAPK8IP2, SLC2A6, C16orf78, STYXL2,
PRG2, NDUFA7, WFDC10A, SCG3, PAX7, CTRC, CHD5, CNTNAP1, NPY1R, CRYBA1, KLK2, ARHGAP32, SOSTDC1, CRYGN, IDO2, CCR3, HLF, FERD3L, C2orf78, RERGL, SPNS3, TBC1D9B, PTPMT1, ARPP21, KRT222,
CHST5, GBP3, TM4SF1, PTRH2, TBX20, LBX2, SPATA31A6, NBEAL1, CFAP47, SLC22A13, ZNF441, WNT11, AMDHD1, GALR3, STYXL1
